Organism: Homo sapiens
Source: Enrichr library LINCS L1000 Chem Pert
Set type: genes differentially expressed after treatment with a drug or compound
Resource: https://clue.io/

Up-regulated or higher (137):
CENPS, HOMER2, ESR1, SLC37A4, CFH, APOO, KRT5, ZNF83, AKIRIN2-AS1, BTBD7, STUM, ASS1, DSC3, AQP1, ELAC2, OGG1, CLN8, LAP3, TBC1D1, KCND3, ANK2, UBQLN2, TSKU, SLC26A1, ARID5B,
XBP1, CXCR4, BLVRB, PAN2, NIPSNAP1, GJD2, MBNL1, CCL2, PHKB, GPATCH1, ZNF362, CCDC59, ABCA6, ALDH7A1, UTP14A, CERS4, NALF2, CALU, KDM5B, FCGR2C, LDB3, NALF1, HEY1, PRPF18, BNIP3,
APOE, ARL6IP4, ATXN2L, PPP1R26, SYK, KIF5C, ALOX5AP, DKK3, ADCYAP1, DHRS7, UBE2C, TCF12, DNMT1, CPS1, SGF29, UCP3, CCR1, NEMP1, CACNG5, SOS2, BCL6, ATP2A3, BAHCC1, HNRNPA3, ATXN10,
GPR107, HNRNPH3, HNF4G, CARMIL1, CYTH1, ECEL1, PAIP1, NRP1, YWHAE, FAM234B, NOTCH1, ACD, IL6ST, ABCA5, AKR1A1, BCKDK, CDK10, EZH2, PWP1, HDAC6, ANP32A, MARS1, SH3BP5, HUS1, AP2S1,
LAMB4, AKR1C3, ATP1A1, ZNF862, POLR1C, ZNF821, RAD50, NPTN, ZNF768, CLDN7, ATF1, AMDHD2, ITCH, EIF4E, LDAH, TM4SF1, ADAMTS7, TOR1AIP1, TMT1A, PSG1, CD44, RBPMS, FAM149B1, CCND2, NPRL3,
C11orf71, NUSAP1, CA4, C1QA, PRCP, DDR2, AGO2, CACNG4, FRY, EPS8L1, LOXL3, WASHC3

Down-regulated or lower (102):
BCAT2 LYRM1 CNPPD1 APRT PCM1 JMJD7 GORASP2 CDADC1 GPX1 FEV SKIC2 AMBN BIRC3 HLTF CYP2W1 ADD3 COX5A FOXO4 TRPV6 ACO2 FOXD2 DCAF6 EPHB1 B3GALT1 RECK
DHRS2 GRM1 BBS4 ADH5 SNHG20 ATXN7L1 CSNK1A1 GGA1 GAP43 DNASE1L1 GAS2 CD86 B4GALT7 YME1L1 TLE6 MNAT1 ANAPC5 CMAS NR3C1 EML3 CANT1 DDR1 CDC6 AFM ACAA1
BNC2 FASTKD2 GABRP FH ERGIC3 PTK2B EIF5B BGN EMC8 CLDN18 CENPC ELOC ASGR2 TIAM1 PHGDH GAR1 CDK1 FLAD1 HDLBP DOCK6 CELSR3 APEH HSP90AA1 MELK HFE
AP1M2 CYP4B1 DSCR4 TAF7L FAM163A CLOCK ABCG1 TOP2A CYP4F11 ACTB CYP17A1 TERF2IP CD8A ARL3 CTSD H2BC8 ALDOA ALDH9A1 CREB1 TMEM109 TP53BP1 AHNAK NUS1P3 SCRN1 PAK6
PAPPA2 DMAC2L

Gene list: CPC020 HA1E 6H-digoxin-10.0
